Organism: Homo sapiens
Source: Harmonizome dataset Tahoe Therapeutics Tahoe 100M Perturbation Atlas
Set type: drug perturbation
Association: gene-drug perturbation associations by differential expression of gene following drug perturbation
Measurement: gene expression by RNA-seq

Increased expression (100):
CD44 PLOD2 TRIO VEGFA MT2A GBE1 DCBLD2 AKAP12 HSP90AA1 PTPRM MAP4K4 MYH9 AXL HSP90AB1 RPS6 PABPC1 FTH1 NDRG1 MSN ERRFI1 NAV2 MAP1B EEF2 UACA CRIM1
HIVEP2 MLPH JARID2 MYO10 TPM3 STC1 BACE2 SMAD3 ENO1 NAV1 CDCP1 FAM13A PITPNC1 SEPTIN9 KPNA4 HSPA8 SIPA1L1 RRM2 EEF1A1 DTNA SHB WWTR1 LOXL2 PLEC PTPN14
SLC2A3 YBX1 TAC4 BHLHE40 RNF145 KTN1 DNMBP GPC5 BNIP3 PPFIBP1 TNS1 SLCO4A1 PRKDC PTK2 RND3 JAG1 RHBDF2 SRRM2 RNF24 WWOX B2M FOSL1 ETS1 ASAP2 SFPQ
PPARD CD82 P4HA1 ZNF638 NCOR2 DIAPH1 FAT1 RFX8 RPL12 ANGPTL4 BNIP3L ABL2 HELZ SERPINE1 ITGA3 SPOCK1 CAPRIN2 ESYT2 VEGFC RPL11 SYNE2 RPS18 IGFBP3 IL11 ATP2B4

Decreased expression (100):
- FN1 (fibronectin 1)
- CDH13 (cadherin 13)
- VIM (vimentin)
- TMSB10 (thymosin beta 10)
- HSPA5 (heat shock protein family A (Hsp70) member 5)
- ASPH (aspartate beta-hydroxylase)
- IGF2 (insulin like growth factor 2)
- HMGA2 (high mobility group AT-hook 2)
- EXT1 (exostosin glycosyltransferase 1)
- PTMA (prothymosin alpha)
- ACTG1 (actin gamma 1)
- EGR1 (early growth response 1)
- TENM2 (teneurin transmembrane protein 2)
- COL1A1 (collagen type I alpha 1 chain)
- LOX (lysyl oxidase)
- VCL (vinculin)
- RAI14 (retinoic acid induced 14)
- MYL12A (myosin light chain 12A)
- FMN1 (formin 1)
- PGK1 (phosphoglycerate kinase 1)
- DST (dystonin)
- ZBTB20 (zinc finger and BTB domain containing 20)
- CAVIN1 (caveolae associated protein 1)
- RRBP1 (ribosome binding protein 1)
- CCND1 (cyclin D1)
- CANX (calnexin)
- APOLD1 (apolipoprotein L domain containing 1)
- CALM1 (calmodulin 1)
- GLIS3 (GLIS family zinc finger 3)
- APBB2 (amyloid beta precursor protein binding family B member 2)
- WSB1 (WD repeat and SOCS box containing 1)
- TNNC1 (troponin C1, slow skeletal and cardiac type)
- ADAMTS6 (ADAM metallopeptidase with thrombospondin type 1 motif 6)
- HDLBP (high density lipoprotein binding protein)
- SUPT3H (SPT3 homolog, SAGA and STAGA complex component)
- TAS2R14 (taste 2 receptor member 14)
- ZMYND8 (zinc finger MYND-type containing 8)
- ADARB1 (adenosine deaminase RNA specific B1)
- BRIP1 (BRCA1 interacting DNA helicase 1)
- NALF1 (NALCN channel auxiliary factor 1)
- TMEM263 (transmembrane protein 263)
- IER3 (immediate early response 3)
- PCBP3 (poly(rC) binding protein 3)
- SCD (stearoyl-CoA desaturase)
- HSP90B1 (heat shock protein 90 beta family member 1)
- SBF2 (SET binding factor 2)
- SPARC (secreted protein acidic and cysteine rich)
- BCAT1 (branched chain amino acid transaminase 1)
- MAML3 (mastermind like transcriptional coactivator 3)
- TGFBI (transforming growth factor beta induced)
- NABP1 (nucleic acid binding protein 1)
- TANC2 (tetratricopeptide repeat, ankyrin repeat and coiled-coil containing 2)
- CXCL8 (C-X-C motif chemokine ligand 8)
- GNAS (GNAS complex locus)
- NF1 (neurofibromin 1)
- GNB1 (G protein subunit beta 1)
- RAD51B (RAD51 paralog B)
- ARL6IP1 (ARL6 interacting reticulophagy regulator 1)
- FSTL1 (follistatin like 1)
- NUFIP2 (nuclear FMR1 interacting protein 2)
- IGFBP4 (insulin like growth factor binding protein 4)
- EHBP1 (EH domain binding protein 1)
- PTPRK (protein tyrosine phosphatase receptor type K)
- GLG1 (golgi glycoprotein 1)
- KCNQ5 (potassium voltage-gated channel subfamily Q member 5)
- ERC1 (ELKS/RAB6-interacting/CAST family member 1)
- DNAAF9 (dynein axonemal assembly factor 9)
- CUX1 (cut like homeobox 1)
- CALU (calumenin)
- PDE4D (phosphodiesterase 4D)
- SOX5 (SRY-box transcription factor 5)
- ALDH1A3 (aldehyde dehydrogenase 1 family member A3)
- MBD5 (methyl-CpG binding domain protein 5)
- ZFAND3 (zinc finger AN1-type containing 3)
- HERC4 (HECT and RLD domain containing E3 ubiquitin protein ligase 4)
- PTPRG (protein tyrosine phosphatase receptor type G)
- UBE2E2 (ubiquitin conjugating enzyme E2 E2)
- OSMR (oncostatin M receptor)
- KLF7 (KLF transcription factor 7)
- LIMCH1 (LIM and calponin homology domains 1)
- RIN2 (Ras and Rab interactor 2)
- MEF2A (myocyte enhancer factor 2A)
- ACSL4 (acyl-CoA synthetase long chain family member 4)
- TAOK1 (TAO kinase 1)
- AP3B1 (adaptor related protein complex 3 subunit beta 1)
- ANTXR2 (ANTXR cell adhesion molecule 2)
- LPP (LIM domain containing preferred translocation partner in lipoma)
- IL1RAPL1 (interleukin 1 receptor accessory protein like 1)
- LCORL (ligand dependent nuclear receptor corepressor like)
- PLEKHA5 (pleckstrin homology domain containing A5)
- CHD9 (chromodomain helicase DNA binding protein 9)
- IL1B (interleukin 1 beta)
- RBMS3 (RNA binding motif single stranded interacting protein 3)
- SLC16A3 (solute carrier family 16 member 3)
- PFKFB4 (6-phosphofructo-2-kinase/fructose-2,6-biphosphatase 4)
- PCNX4 (pecanex 4)
- THBS1 (thrombospondin 1)
- GAPDH (glyceraldehyde-3-phosphate dehydrogenase)
- MKLN1 (muskelin 1)
- CDK14 (cyclin dependent kinase 14)

Gene set: Tofacitinib (citrate)_HOP62
Tofacitinib (citrate) perturbation in HOP62 cell line (Tahoe Therapeutics)
